Gene set: AB-17-LS35_1uM
Species: Homo sapiens
Database: Harmonizome dataset NIBR DRUG-seq U2OS MoA Box Gene Expression Profiles
Description: Dose=1uM, Prostanoid TP Antagonists (Novartis)
Set type: drug perturbation
Association: gene-drug perturbation associations by differential expression of gene following drug perturbation
Measurement: gene expression by RNA-seq

Increased expression (2):
GNAS, THOC6

Decreased expression (1):
FSCN1
